Organism: Homo sapiens
Source: Enrichr library LINCS L1000 Chem Pert
Set type: genes differentially expressed after treatment with a drug or compound
Resource: https://clue.io/

Up-regulated or higher (125):
AASS, ADCY2, ADH5, ANK1, ANKRA2, AP2S1, ARFGAP1, ARHGAP33, ARHGAP35, ARL6IP1, ASRGL1, ATP2B3, ATP6V0A1, AURKA, AVEN, BRD3OS, BSPRY, BTD, C11orf71, C5, CACNA1B, CAP2, CCDC59, CCDC86, CCL17,
CDH3, CEP76, CMAS, COL4A3, CPD, CRCT1, CYLD, CYP2E1, DCAF11, DDX28, DICER1, DKFZP434A062, DTX2, ELAC2, EN1, ENTREP3, ETV2, FAM53B, FBXO9, FGFR4, FOXC2, FOXM1, FRZB, GRID2, GRIK1,
GSTA3, GYS1, HERC6, HINT1, HMBS, HNF4G, HNRNPA3, HOMER2, HSP90B1, HSPG2, HUNK, HUS1, ID4, IER3IP1, IFNW1, IFT122, IFT81, IGHM, IL17RC, IMPDH1, ITCH, ITGB3, ITGB4, ITPR1, JMJD7,
JPT2, KLHL21, LAMP2, LIN7A, MARS1, MEAK7, MELK, NABP1, NFIB, NPHP4, NPRL3, NR0B1, NR0B2, NR3C1, NR3C2, NR4A2, NREP, OR10H2, PATJ, PHGDH, POLE2, PPFIBP2, PPIA, PPP1CB, PPP1CC,
PRCP, PRPF18, PTK2B, PTMA, RASA1, REG1CP, RETREG2, RTN3, SLC27A3, SMC1A, TADA3, TAF4, TBC1D1, TBC1D9B, TBX10, TCP10L3, TLCD3A, TLL2, TM6SF1, TMEM97, UBE2C, VWA7, WASHC4, ZNF10, ZNF586

Down-regulated or lower (87):
- ICAM3 (intercellular adhesion molecule 3)
- DCP1A (decapping mRNA 1A)
- NOP14-AS1 (NOP14 antisense RNA 1)
- CCDC40 (coiled-coil domain 40 molecular ruler complex subunit)
- CIB2 (calcium and integrin binding family member 2)
- ARAP2 (ArfGAP with RhoGAP domain, ankyrin repeat and PH domain 2)
- BRCA2 (BRCA2 DNA repair associated)
- PIK3C3 (phosphatidylinositol 3-kinase catalytic subunit type 3)
- CYP2A7 (cytochrome P450 family 2 subfamily A member 7)
- CADM1 (cell adhesion molecule 1)
- PHAF1 (phagophore assembly factor 1)
- BAD (BCL2 associated agonist of cell death)
- LPAR2 (lysophosphatidic acid receptor 2)
- ADA (adenosine deaminase)
- GATA3 (GATA binding protein 3)
- EHD1 (EH domain containing 1)
- CHRNG (cholinergic receptor nicotinic gamma subunit)
- SMNDC1 (survival motor neuron domain containing 1)
- ATXN7L1 (ataxin 7 like 1)
- FAM184A (family with sequence similarity 184 member A)
- DNAJC4 (DnaJ heat shock protein family (Hsp40) member C4)
- GRB10 (growth factor receptor bound protein 10)
- QTMAN (queuosine-tRNA mannosyltransferase)
- HIKESHI (heat shock protein nuclear import factor hikeshi)
- ACAT1 (acetyl-CoA acetyltransferase 1)
- CCDC33 (coiled-coil domain containing 33)
- ADRB3 (adrenoceptor beta 3)
- IPO13 (importin 13)
- AQP1 (aquaporin 1 (Colton blood group))
- CANT1 (calcium activated nucleotidase 1)
- C2 (complement C2)
- DNAJC2 (DnaJ heat shock protein family (Hsp40) member C2)
- GZMB (granzyme B)
- SOX11 (SRY-box transcription factor 11)
- RECK (reversion inducing cysteine rich protein with kazal motifs)
- LOC100499177
- DNAH17 (dynein axonemal heavy chain 17)
- ATP6V0E1 (ATPase H+ transporting V0 subunit e1)
- TSPAN6 (tetraspanin 6)
- EYA2 (EYA transcriptional coactivator and phosphatase 2)
- CD7 (CD7 molecule)
- DENR (density regulated re-initiation and release factor)
- CA14 (carbonic anhydrase 14)
- PUM2 (pumilio RNA binding family member 2)
- ELK4 (ETS transcription factor ELK4)
- BUB1 (BUB1 mitotic checkpoint serine/threonine kinase)
- NRF1 (nuclear respiratory factor 1)
- FPGS (folylpolyglutamate synthase)
- CDKN2A (cyclin dependent kinase inhibitor 2A)
- BMP3 (bone morphogenetic protein 3)
- TRIM23 (tripartite motif containing 23)
- BAHCC1 (BAH domain and coiled-coil containing 1)
- ERG28 (ergosterol biosynthesis 28 homolog)
- CDH2 (cadherin 2)
- MAPKAPK2 (MAPK activated protein kinase 2)
- DHRS2 (dehydrogenase/reductase 2)
- DDX3X (DEAD-box helicase 3 X-linked)
- DAG1 (dystroglycan 1)
- ZNF451 (zinc finger protein 451)
- FANCI (FA complementation group I)
- OPLAH (5-oxoprolinase, ATP-hydrolysing)
- IL6ST (interleukin 6 cytokine family signal transducer)
- DSP (desmoplakin)
- CIAO1 (cytosolic iron-sulfur assembly component 1)
- JMJD6 (jumonji domain containing 6, arginine demethylase and lysine hydroxylase)
- AP3S2 (adaptor related protein complex 3 subunit sigma 2)
- DPF2 (double PHD fingers 2)
- B4GALT1 (beta-1,4-galactosyltransferase 1)
- APOC4 (apolipoprotein C4)
- XBP1 (X-box binding protein 1)
- QTGAL (queuosine-tRNA galactosyltransferase)
- FBXW7 (F-box and WD repeat domain containing 7)
- CHD3 (chromodomain helicase DNA binding protein 3)
- CYP3A43 (cytochrome P450 family 3 subfamily A member 43)
- DIP2A (DIP2 acetate--CoA ligase A)
- BRAP (BRCA1 associated protein)
- ASB4 (ankyrin repeat and SOCS box containing 4)
- PCM1 (pericentriolar material 1)
- ASF1B (anti-silencing function 1B histone chaperone)
- INHBA (inhibin subunit beta A)
- IFNA2 (interferon alpha 2)
- CEP83 (centrosomal protein 83)
- ASMT (acetylserotonin O-methyltransferase)
- SESN1 (sestrin 1)
- NUS1P3 (NUS1 pseudogene 3)
- FOXF1 (forkhead box F1)
- CENPM (centromere protein M)

Gene set: CPC006 NOMO1 6H-piplartine-10.0
